Gene list: CPC006 VCAP 6H-BRD-K17140735-11.1
Species: Homo sapiens
Database: Enrichr library LINCS L1000 Chem Pert
Set type: genes differentially expressed after treatment with a drug or compound
Resource: https://clue.io/

Up-regulated or higher (129):
- ARID5B (AT-rich interaction domain 5B)
- ESR1 (estrogen receptor 1)
- C14orf93 (chromosome 14 open reading frame 93)
- PKP3 (plakophilin 3)
- ERAL1 (Era like 12S mitochondrial rRNA chaperone 1)
- ELAVL4 (ELAV like RNA binding protein 4)
- DICER1 (dicer 1, ribonuclease III)
- CDHR1 (cadherin related family member 1)
- IGHM (immunoglobulin heavy constant mu)
- ART1 (ADP-ribosyltransferase 1)
- ACTB (actin beta)
- PTK2B (protein tyrosine kinase 2 beta)
- SLC27A3 (solute carrier family 27 member 3)
- CDH10 (cadherin 10)
- PYY (peptide YY)
- PHGDH (phosphoglycerate dehydrogenase)
- XRCC4 (X-ray repair cross complementing 4)
- ZWILCH (zwilch kinetochore protein)
- ZXDC (ZXD family zinc finger C)
- FBXL12 (F-box and leucine rich repeat protein 12)
- CPNE3 (copine 3)
- ADAM10 (ADAM metallopeptidase domain 10)
- CCL25 (C-C motif chemokine ligand 25)
- NOP16 (NOP16 nucleolar protein)
- ADH5 (alcohol dehydrogenase 5 (class III), chi polypeptide)
- EIF1B (eukaryotic translation initiation factor 1B)
- CD300A (CD300a molecule)
- CHRM3 (cholinergic receptor muscarinic 3)
- EML3 (EMAP like 3)
- EPOR (erythropoietin receptor)
- ALG8 (ALG8 alpha-1,3-glucosyltransferase)
- JUN (Jun proto-oncogene, AP-1 transcription factor subunit)
- CEP68 (centrosomal protein 68)
- DCAF10 (DDB1 and CUL4 associated factor 10)
- CBLL1 (Cbl proto-oncogene like 1)
- ZC3H7B (zinc finger CCCH-type containing 7B)
- CD40 (CD40 molecule)
- C2CD5 (C2 calcium dependent domain containing 5)
- CEP63 (centrosomal protein 63)
- ANKRA2 (ankyrin repeat family A member 2)
- DSG2 (desmoglein 2)
- CDH3 (cadherin 3)
- AMT (aminomethyltransferase)
- HINT1 (histidine triad nucleotide binding protein 1)
- CLPX (caseinolytic mitochondrial matrix peptidase chaperone subunit X)
- EPRS1 (glutamyl-prolyl-tRNA synthetase 1)
- CACNG4 (calcium voltage-gated channel auxiliary subunit gamma 4)
- COL1A1 (collagen type I alpha 1 chain)
- FOXF1 (forkhead box F1)
- SPAG7 (sperm associated antigen 7)
- ASPN (asporin)
- BIRC5 (baculoviral IAP repeat containing 5)
- EZH1 (enhancer of zeste 1 polycomb repressive complex 2 subunit)
- ACSF2 (acyl-CoA synthetase family member 2)
- EP400 (E1A binding protein p400)
- BSPRY (B-box and SPRY domain containing)
- CLEC4A (C-type lectin domain family 4 member A)
- HOMER2 (homer scaffold protein 2)
- GSTT1 (glutathione S-transferase theta 1)
- AKR1C3 (aldo-keto reductase family 1 member C3)
- RITA1 (RBPJ interacting and tubulin associated 1)
- AURKA (aurora kinase A)
- ARHGEF18 (Rho/Rac guanine nucleotide exchange factor 18)
- CAT (catalase)
- CLCN7 (Cl-/H+ antiporter 7)
- PTPRC (protein tyrosine phosphatase receptor type C)
- BATF (basic leucine zipper ATF-like transcription factor)
- ACKR4 (atypical chemokine receptor 4)
- CCDC93 (CCC complex scaffolding subunit CCDC93)
- CA14 (carbonic anhydrase 14)
- DBH (dopamine beta-hydroxylase)
- MELK (maternal embryonic leucine zipper kinase)
- ENSA (endosulfine alpha)
- ARHGAP28 (Rho GTPase activating protein 28)
- ZXDB (zinc finger X-linked duplicated B)
- CLU (clusterin)
- HTRA1 (HtrA serine peptidase 1)
- CDC20 (cell division cycle 20)
- CA12 (carbonic anhydrase 12)
- ERLIN1 (ER lipid raft associated 1)
- ARID5A (AT-rich interaction domain 5A)
- NOTCH1 (notch receptor 1)
- CACNG5 (calcium voltage-gated channel auxiliary subunit gamma 5)
- CHRDL1 (chordin like 1)
- CCL18 (C-C motif chemokine ligand 18)
- HSP90B1 (heat shock protein 90 beta family member 1)
- CHD8 (chromodomain helicase DNA binding protein 8)
- ARIH2 (ariadne RBR E3 ubiquitin protein ligase 2)
- FBXL6 (F-box and leucine rich repeat protein 6)
- CBFA2T2 (CBFA2/RUNX1 partner transcriptional co-repressor 2)
- AMZ2 (archaelysin family metallopeptidase 2)
- CTF1 (cardiotrophin 1)
- MIA2 (MIA SH3 domain ER export factor 2)
- C6orf47 (chromosome 6 open reading frame 47)
- DHRS7 (dehydrogenase/reductase 7)
- C5 (complement C5)
- NREP (neuronal regeneration related protein)
- CFAP45 (cilia and flagella associated protein 45)
- CAPN10 (calpain 10)
- COL8A2 (collagen type VIII alpha 2 chain)
- DIPK2B (divergent protein kinase domain 2B)
- DGCR11 (DiGeorge syndrome critical region gene 11)
- COPZ2 (coat protein complex I subunit zeta 2)
- NAXD (NAD(P)HX dehydratase)
- CENPC (centromere protein C)
- FSTL3 (follistatin like 3)
- ABI2 (abl interactor 2)
- MVB12B (multivesicular body subunit 12B)
- XBP1 (X-box binding protein 1)
- HSPH1 (heat shock protein family H (Hsp110) member 1)
- CCHCR1 (coiled-coil alpha-helical rod protein 1)
- DTL (denticleless E3 ubiquitin protein ligase adapter)
- ABL1 (ABL proto-oncogene 1, non-receptor tyrosine kinase)
- RAB11B (RAB11B, member RAS oncogene family)
- FBXO9 (F-box protein 9)
- GRTP1 (growth hormone regulated TBC protein 1)
- ZWINT (ZW10 interacting kinetochore protein)
- EDA (ectodysplasin A)
- JPT2 (Jupiter microtubule associated homolog 2)
- CLDN7 (claudin 7)
- LAP3 (leucine aminopeptidase 3)
- ZNF586 (zinc finger protein 586)
- ATRAID (all-trans retinoic acid induced differentiation factor)
- ASRGL1 (asparaginase and isoaspartyl peptidase 1)
- TRIM13 (tripartite motif containing 13)
- SYK (spleen associated tyrosine kinase)
- RBM15B (RNA binding motif protein 15B)
- SIRT3 (sirtuin 3)
- AGPAT1 (1-acylglycerol-3-phosphate O-acyltransferase 1)

Down-regulated or lower (63):
- AFF1 (ALF transcription elongation factor 1)
- AHI1 (Abelson helper integration site 1)
- AKTIP (AKT interacting protein)
- ANO10 (anoctamin 10)
- ARAP3 (ArfGAP with RhoGAP domain, ankyrin repeat and PH domain 3)
- ATXN2 (ataxin 2)
- BAHCC1 (BAH domain and coiled-coil containing 1)
- BMAL1 (basic helix-loop-helix ARNT like 1)
- C6orf62 (chromosome 6 open reading frame 62)
- CBR3 (carbonyl reductase 3)
- CCND2 (cyclin D2)
- CD24 (CD24 molecule)
- CDK10 (cyclin dependent kinase 10)
- CHMP6 (charged multivesicular body protein 6)
- COPZ1 (coat protein complex I subunit zeta 1)
- CPNE6 (copine 6)
- CSNK2A1 (casein kinase 2 alpha 1)
- DYNC1I1 (dynein cytoplasmic 1 intermediate chain 1)
- EED (embryonic ectoderm development)
- EGFR (epidermal growth factor receptor)
- ENDOU (endonuclease, poly(U) specific)
- FGF2 (fibroblast growth factor 2)
- FH (fumarate hydratase)
- GABBR1 (gamma-aminobutyric acid type B receptor subunit 1)
- GABRQ (gamma-aminobutyric acid type A receptor subunit theta)
- HBS1L (HBS1 like translational GTPase)
- HFE (homeostatic iron regulator)
- HLA-DRA (major histocompatibility complex, class II, DR alpha)
- HOXB8 (homeobox B8)
- HSPG2 (heparan sulfate proteoglycan 2)
- IDH1 (isocitrate dehydrogenase (NADP(+)) 1)
- IDH2 (isocitrate dehydrogenase (NADP(+)) 2)
- IER3IP1 (immediate early response 3 interacting protein 1)
- IFT122 (intraflagellar transport 122)
- IL1B (interleukin 1 beta)
- IPO7 (importin 7)
- KAT8 (lysine acetyltransferase 8)
- KCNA2 (potassium voltage-gated channel subfamily A member 2)
- KIAA0509
- LAMC3 (laminin subunit gamma 3)
- LPGAT1 (lysophosphatidylglycerol acyltransferase 1)
- LYRM1 (LYR motif containing 1)
- MAP2K7 (mitogen-activated protein kinase kinase 7)
- MAP7 (microtubule associated protein 7)
- MAPKAPK2 (MAPK activated protein kinase 2)
- MYL9 (myosin light chain 9)
- MYO9B (myosin IXB)
- NALF2 (NALCN channel auxiliary factor 2)
- NPAS1 (neuronal PAS domain protein 1)
- NPAS2 (neuronal PAS domain protein 2)
- NR1H2 (nuclear receptor subfamily 1 group H member 2)
- NRCAM (neuronal cell adhesion molecule)
- OPLAH (5-oxoprolinase, ATP-hydrolysing)
- RMC1 (regulator of MON1-CCZ1)
- RXYLT1 (ribitol xylosyltransferase 1)
- SEC22B (SEC22 homolog B, vesicle trafficking protein)
- SESN1 (sestrin 1)
- SYNRG (synergin gamma)
- TAF6 (TATA-box binding protein associated factor 6)
- TCF12 (transcription factor 12)
- TLR5 (toll like receptor 5)
- XPO7 (exportin 7)
- YRDC (yrdC N6-threonylcarbamoyltransferase domain containing)
